Gene list: A549 BOSUTINIB 10UM 24H
Species: Homo sapiens
Database: Enrichr library Sciplex Drug Perturbation Signatures 2025
Set type: genes differentially expressed after treatment with a drug or compound
Resource: https://jaspar.elixir.no/

Up-regulated or higher (500):
AARS1, AATF, ABHD2, ABHD3, ABLIM1, ABTB2, ABTB3, ACACA, ACLY, ACSL3, ACSL4, ACSS2, ACTG1, ACTN1, ACTN4, ADAM9, ADGRG1, ADISSP, ADNP, AFAP1, AHNAK, AHNAK2, AKAP12, AKAP13, AKR1C1,
AKR1C2, AKR1C3, ALDH1A1, ALDH2, ALDH3A2, ALDH3B1, ALKBH5, ANKRD11, ANKRD28, ANKRD40, ANXA11, ANXA8L1, AP1M2, AP2B1, AP2M1, APLP2, ARHGAP21, ARHGAP35, ARL6IP1, ARPC2, ARPC5, ATAD1, ATAD2B, ATF4, ATMIN,
ATP2B4, ATP5F1B, ATP5MC2, ATXN10, BAIAP2L1, BASP1, BAZ1B, BBIP1, BBX, BCAS1, BMP6, BMS1, BRD3, BTG1, CA12, CALM1, CAMK1D, CAMSAP2, CANX, CAP1, CAPN1, CAPNS1, CAPZA1, CAPZB, CAV2,
CAVIN1, CBX5, CCNI, CCT3, CCT6A, CD151, CD24, CD63, CD81, CDC16, CDC42BPB, CDK6, CELSR1, CENPO, CERT1, CHLSN, CHORDC1, CLIP1, CLPTM1, CLYBL, COPA, COQ10B, CORO1B, CORO1C, COX4I1,
COX5A, COX6B1, COX6C, COX8A, CRIM1, CRK, CSRP1, CTSD, CXCL5, CXXC1, CYP20A1, CYP4F3, DAG1, DENND11, DHCR24, DHCR7, DIP2C, DLGAP4, DNAJC7, DPYSL2, DSCAML1, DSG2, DYNC1H1, DYNC2I2, DYNLL2,
DYRK1A, ECH1, EEF1A1, EEF2, EFL1, EIF1, EIF4G1, EIF4G2, ELOVL6, ENO1, ENSA, ERGIC2, ERN1, ETNK1, FADS2, FASN, FAT1, FBXW4, FDFT1, FDPS, FKBP15, FLII, FLNA, FMNL1, FNBP1,
FNBP1L, FSTL3, FTH1, FTL, GAN, GAPDH, GARRE1, GBE1, GCNT3, GDE1, GGNBP2, GINM1, GLIS3, GLO1, GNG12, GNPDA1, GPAA1, GPC1, GPS2, GRIN2B, GRINA, GSTP1, H1-3, H2AZ2, HADHA,
HDGFL2, HERC4, HGSNAT, HLA-E, HMGCR, HMGCS1, HNRNPA1, HNRNPR, HOOK3, HSD17B12, HSP90AA1, HSP90AB1, HSPB1, ID3, IDH1, IDI1, IER5L, INSIG1, INVS, IRAK1, IREB2, IRF2BP2, ITCH, JAK1, KATNIP,
KCTD15, KIF5B, KMT2C, KMT2E, KRT18, KRT7, KRT81, KTN1, LAMA4, LAMA5, LAMP2, LARP1, LDHA, LDLR, LGALS3BP, LIMCH1, LITAF, LMNA, LMNB2, LOC112694756, LPIN1, LRRC23, LRRFIP2, MACF1, MACROH2A1,
MAFK, MAGED2, MANBAL, MAP1B, MAP2K2, MAP3K8, MAP4, MAP4K4, MAP7, MAP7D1, MARCHF8, MARCKS, MAVS, MBNL2, MBTPS1, MEGF9, METTL6, MGA, MGLL, MIGA1, MINK1, MIPOL1, MKNK2, MKRN1, MLH3,
MLLT3, MLPH, MLXIP, MMAB, MNT, MPRIP, MROH1, MRPL13, MRPL20, MRPL40, MRPL41, MRPS34, MSI2, MTHFD2, MUSK, MVB12A, MVD, MYADM, MYL6, MYLK, MYO1B, MYO5A, MYOF, NAAA, NAMPT,
NBEA, NCOA7, NDUFS1, NDUFS4, NEDD9, NOP53, NR2F6, NUCB1, OGA, OPA3, PALLD, PAPSS2, PAWR, PCDH9, PCYT2, PDXK, PEG10, PERP, PFKP, PFN1, PGRMC2, PHF3, PHGDH, PHPT1, PIP4K2C,
PLEC, POFUT4, POLR2L, POTEF, POU2F1, PPIP5K2, PPP1R12A, PRDX1, PRDX5, PRKD1, PRRC2B, PRSS23, PRXL2A, PSMD12, PTMS, PTPN14, PTPRF, PYCR1, RAB11FIP1, RAB21, RAB29, RACK1, RAD23A, RAPH1, RBCK1,
RBMX, RDH10, RECQL, REXO2, RFX7, RHOA, RHOB, RHOQ, RNASE1, RNF130, RNF169, ROMO1, RPL12, RPL13A, RPL15, RPL18A, RPL19, RPL23, RPL27A, RPL28, RPL3, RPL31, RPL32, RPL35, RPL37,
RPL37A, RPL38, RPL4, RPL7, RPL7A, RPL8, RPLP0, RPLP1, RPN2, RPS14, RPS16, RPS17, RPS18, RPS2, RPS24, RPS27A, RPS28, RPS29, RPS4X, RPS5, RPS6, RPS6KA3, RPS7, RPS8, RPS9,
RPSA, RRM1, RSL24D1, RSPH3, RSU1, RUSC2, S100A10, S100A6, SAMD4A, SAMD4B, SAP130, SAV1, SCARB1, SCD, SCRN1, SDCCAG8, SEPTIN6, SERBP1, SERGEF, SERINC1, SERINC3, SERPINE1, SET, SFT2D2, SFTPA2,
SH3D19, SHTN1, SLC1A5, SLC22A3, SLC25A1, SLC2A6, SLC38A1, SLC39A6, SLC3A2, SLC4A2, SLC7A11, SLC7A5, SMAD5, SMARCA1, SMG6, SMIM44, SNRNP70, SNX29, SOAT2, SOS2, SOX4, SPTBN1, SQLE, SQSTM1, SRC,
SUCLG2, SUMF1, SUMF2, SYMPK, SYNE2, TAX1BP1, TBC1D15, TBC1D16, TBC1D5, TEAD1, TFPI, TFPI2, TGFB2, TIMM50, TIMP2, TJP1, TKT, TM4SF1, TM7SF2, TMEM109, TMEM120B, TMEM156, TMEM43, TMEM97, TMOD3,
TMSB10, TMSB4X, TOM1L1, TOMM20, TP53I3, TPI1, TPM2, TPM4, TPT1, TRIB3, TRIML2, TSEN2, TSR1, TSR3, TSTD2, TTC39C, TTL, TUBA1A, TUBA1C, TUBB, TUG1, TUSC3, TUT4, TXN2, TXNRD1,
UBA1, UBAP1, UBC, UBL4A, ULK1, UROS, USP48, USP53, USP8, VCL, VCP, VDAC2, VEZT, VIM, VKORC1L1, VPS35, VPS72, WNT7B, XPOT, XRCC6, YARS1, YWHAB, ZFHX3, ZNF292, ZNF518A

Down-regulated or lower (499):
ABCC1, ABCC2, ABCC3, ABCC4, ABHD12, ABL2, ACYP2, ADCY8, ADGRA3, ADGRE5, ADGRV1, AFF1, AGR2, AHI1, AK1, AKAP10, AKR1B10, ALDH3A1, ANK3, ANKS1A, ANP32A, ANXA2, ANXA4, AP3B1, APP,
ARHGAP11B, ARHGAP18, ARHGAP24, ARHGAP26, ARHGEF12, ARIH1, ARL15, ARL4C, ARMH3, ASCC3, ASPM, ASXL1, ATE1, ATG7, ATM, ATP1B1, ATP2B1, ATP5MF, AUTS2, B4GALT5, BAZ2B, BCAS3, BCL11B, BCL2L1, BICD1,
BIRC6, BMPR1B, BRCA1, BRIP1, BRWD1, BTBD1, BTRC, BUB1, CACNA1D, CACNA2D1, CADM2, CALR, CAMK2D, CCNY, CCT4, CD44, CDC123, CDC27, CDC42BPA, CDC42SE2, CDK12, CEACAM6, CENPF, CEP350, CFAP44,
CHD3, CHD8, CKAP4, CLASP1, CLASP2, CLDN2, CLIP2, CLNS1A, CMIP, CMSS1, CNKSR3, CNOT7, CNTN1, COA1, COL4A5, CPEB4, CPNE8, CPSF6, CREBBP, CSE1L, CSGALNACT1, CUEDC1, CUX1, CYP24A1, CYSTM1,
DAPK1, DGKD, DHDDS, DKK1, DNPEP, DOCK4, DOCK5, DPP8, EDN1, EFNA5, EHBP1, EIF3E, EIF4G3, ELL2, ELMO1, EPB41L1, EPN2, EPS8, ERC1, ERC2, EVA1C, EXOC4, FAF1, FAF2, FAM107B,
FAM193A, FAM222B, FANCD2, FANCI, FARS2, FASTKD1, FBXO46, FBXW7, FGA, FGD6, FGFR1, FGG, FN1, FNDC3B, FOSL1, FOXJ3, FOXP1, GABRB3, GATAD2A, GCN1, GCNT2, GMDS, GNAQ, GON4L, GPATCH2L,
GPATCH8, GPBP1, GPRC5A, GRAMD1A, GRAMD1B, GSK3B, GTF2IRD1, GTF3C1, HACD3, HEATR5B, HECTD1, HELLS, HELZ, HERC1, HIBCH, HIF1A, HIPK2, HM13, HNRNPF, HNRNPL, HP1BP3, HPCAL1, HS2ST1, HSP90B1, HSPA5,
IFT74, IGF2BP3, IGFBP3, IGFBP4, INTS10, IQGAP2, IRS2, ITGA6, ITGB1, ITGB5, JMJD1C, JUP, KANSL1, KCMF1, KCNK5, KDELR1, KIAA1958, KIF11, KIF13B, KIF18B, KIF4A, KLF12, KNTC1, KPNA6, KYNU,
LANCL1, LARP4B, LGR4, LHFPL2, LIMD1, LIMS1, LIN52, LPP, LRCH3, LRP10, LRP5, LRP6, LUC7L3, LYRM4, MACROD2, MAGI2, MAGI3, MAML2, MAML3, MAP3K11, MBD4, MBTD1, MED13, MED13L, METTL15,
METTL16, MGAT5, MIA2, MICAL3, MIS18BP1, MISP, MKI67, MKLN1, MLLT10, MON2, MORF4L1, MPG, MPHOSPH9, MPP2, MSRB3, MTDH, MTUS1, MUC5AC, MUC5B, MYDGF, MYO10, MYO19, MYO1E, NAA25, NCAPG2,
NCOA1, NCOA2, NCOA3, NCOR2, NDEL1, NDUFAF6, NECTIN2, NEDD4, NEIL3, NF1, NFAT5, NFATC2IP, NFATC3, NFIA, NFIB, NHSL1, NLK, NOP58, NOSTRIN, NPAS2, NPLOC4, NRAS, NRCAM, NRG1, NSMCE2,
NT5C3A, NTMT1, NUFIP2, NUP155, NUP93, OLA1, OPHN1, OSBPL10, OSMR, P3H4, P4HB, PA2G4, PAFAH1B1, PAPPA, PAQR5, PARD3, PATJ, PBX1, PCSK5, PCSK6, PDE10A, PDE1A, PDE3A, PDE4B, PDE4D,
PDE7A, PDE7B, PDE8A, PDIA3, PDIA4, PDLIM1, PDLIM5, PER2, PHACTR4, PHC3, PHLPP1, PIBF1, PITPNA, PITPNC1, PKP4, PLCB4, PLD5, PLEKHH2, PLPP2, PMEPA1, POC1B, POGZ, POLK, POLR2A, PPARG,
PPIB, PPP1R13B, PPP2R5E, PPP3CA, PPP4R3A, PPP6R3, PRC1, PRKCA, PRKCE, PRKCSH, PRKD2, PRKDC, PRR11, PSD3, PTGR1, PTGS2, PTPN12, PTPRM, QRICH1, R3HDM1, RAB10, RAB1A, RAB7A, RAD51B, RALGAPA1,
RANBP2, RAP1GDS1, RARS1, RASAL2, RBL1, RBM39, RBM47, RBM6, RBMS1, RBPMS, RCOR1, RERE, RHOBTB1, RHPN2, RLF, RNASE12, RNF115, RNF149, RNF24, RNF43, RPAP2, RPH3AL, RPL23A, RRAS2, SACK1D,
SBF2, SCAF11, SCAPER, SEC31A, SENP6, SEPTIN10, SEPTIN9, SERINC5, SERPINA2, SHANK2, SIDT1, SIK3, SIPA1L1, SIPA1L3, SLC12A2, SLC23A1, SLC25A2, SLC35F3, SLC39A11, SLC4A7, SLTM, SMARCC1, SMARCC2, SMURF1, SMURF2,
SMYD3, SND1, SNX6, SNX9, SPATS2, SPIDR, SPRED2, SRPK2, SSH2, ST3GAL3, ST6GAL2, ST8SIA4, STAU1, STIM1, STRN, STX8, SUPT16H, SUPT6H, SYBU, SYT1, TAOK3, TASOR2, TBC1D14, TBC1D22A, TBC1D8,
TBCA, TBL1X, TBL1XR1, TBX18, TCF12, TCF7L2, TFCP2, TGIF1, THADA, THRB, THSD4, TLK1, TM4SF4, TMCC1, TMED3, TMEM178B, TMEM245, TMEM51, TMTC2, TNFRSF10B, TNRC18, TOPBP1, TPX2, TRAF3, TRAPPC9,
TRIM37, TRIO, TRIP12, TTC17, TTC7A, TTLL10, TUBD1, TXNDC12, UBA2, UBASH3B, UBE2H, UBE4B, UBR3, UGGT1, USP34, USP9X, VCAN, VMP1, VPS13C, VPS53, VTI1A, WAC, WDHD1, WDR44, WDR70,
WDR72, WWC1, WWOX, XIAP, XPO7, XRCC4, YAF2, YAP1, YBX3, YLPM1, YWHAE, ZBTB20, ZC3H18, ZC3HAV1, ZEB1, ZFAND3, ZFR, ZNF277, ZNF609, ZNF638, ZNF652, ZNRF3, ZSWIM6, ZZZ3
